Organism: Homo sapiens
Source: Enrichr library RNAseq Automatic GEO Signatures Human
Set type: genes differentially expressed between conditions of a GEO RNA-seq study

Up-regulated or higher (250):
SPRR2E, CDC42EP1, TGM1, TAGLN2, KRT16, MFHAS1, UHRF1, GNA15, PLA2G4D, AEN, GALNT6, UGCG, PKMYT1, TMPRSS4, MALL, SPRR2B, PLK4, SLC7A5, RPS6KA4, CDC45, GCOM1, CDK1, CD24, FUT3, PIGW,
GLRX3, FABP5, S100A9, FOXM1, KLK13, EIF4EBP1, MAPK6, IL36G, PGM2, EIF5A, SULT2B1, HEPHL1, AKR1B10, SBNO2, CLCA2, EPHX3, CYP4F22, ABHD17C, MPHOSPH6, DEPDC1, HAL, HK2, GARS1, PI3, TPBG,
SQLE, PRC1, KIF23, HDGF, CDCA2, RAB5A, MELK, KIF2C, S100A14, QSOX1, PRSS27, VSIG10L, TTK, EHBP1L1, MKI67, GDPD3, PPARD, ECT2, KRT6A, WFDC12, TACC3, AL591704.7, H2AX, RRM2, TPI1,
MYBL2, ABCA12, HIGD1A, KNL1, PLK1, MYO1E, SERPINB4, SERPINB13, PHB1P16, ZWINT, BDH1, AURKB, CALM1, DDX21, PPP4R1, ASPM, NLRX1, EHF, DSG3, CCDC85C, MACO1, SLC28A3, GLTP, CMAS, CDC6,
YARS1, MAD2L1, KIF11, TAP2, ALOX12B, ELOVL7, TMEM165, NUSAP1, MDFI, GFOD2, FCHSD1, ARG1, MPZL2, PRSS22, BUB1B, SPRR1A, HMOX1, CDH3, TREX2, CAPZA1, FLVCR2, KIF18B, LMNB2, TPX2, GSTP1,
NIPAL4, CTC-518B2.8, CCNB2, RCC1, CNFN, TTC39A, PRSS3, CARHSP1, CKAP4, SERPINB3, PLBD1, PBK, TMEM40, DEPDC1B, TMEM45B, CYB5R2, HR, ITSN2, LCE3D, TGM3, GYS1, RGS20, CENPF, BMAL2, IQGAP3,
CTPS1, HRH2, KCNK6, MICALL1, SLC6A14, KLK10, CLSPN, DLGAP5, BIRC5, ANGPTL4, KLK8, ZNF185, CENPN, IL36RN, TWF1, HPSE, CCNA2, TLE3, CSTA, GDA, CLPX, CYSRT1, PSMB2, CDC25B, FBXO45,
PLA2G4B, DCUN1D3, RP11-599B13.9, TUBA1C, SPRR2A, HMGB3, EPHA2, IL4R, PRKCH, S100A7A, RP11-1223D19.5, DUOXA1, FABP5P7, S100A8, FAM43A, EREG, SLC5A1, RBBP6, AMMECR1, TUBB6, FAM110C, PLA2G4E, TRPV3, SPRR1B, ARHGAP11A,
ACP7, GJB6, PGK1, CCNE1, MXD1, GCNT4, RELL2, TOP2A, S100A7, GBA1LP, SPRR2D, PDZK1IP1, SDR9C7, P2RY1, NOD2, NT5C3A, FANCI, DNAJB6, SPAG5, FGFBP1, TMEM79, PCNA, INA, PLCXD1, LDHA,
ORC1, FUT2, S100A2, TNFRSF21, ADAP2, MYZAP, UPP1, RNF222, KIF14, GPR15LG, PTTG1, ZC3H12A, GJB2, EPN3, LCE3E, PRDM1, UCHL3, S100A16, KIF4A, GRHL3, LYPD3, CLEC7A, KRT6C, TMC5, MT2A

Down-regulated or lower (250):
AACS ABCA3 ABHD6 ACACB ACAT1 ACSF2 ADHFE1 AHSA2P AKAP1 AKAP19 ALDH3A2 ALDH6A1 AMY2B ANKH ANKRD33B APBA1 APLF APOE AQP4 AR ARHGEF10 ARHGEF26 ARMH4 ATP13A5 BBS9
BBX BCKDHB BCL2 BOC BTC C11orf52 C5orf46 CA13 CA3 CACNA1H CACNA2D1 CACNA2D2 CADM1 CBX7 CCDC121 CCDC3 CCND1 CDON CDR1 CEP68 CES1 CFAP44 CFAP70 CH17-472G23.4 CLDN8
CMYA5 CNNM3 CREBRF CRY2 CRYZL1 CSRNP3 CTDSPL CTSF DCBLD2 DCUN1D4 DENND4C DNAI4 DUSP19 EDIL3 EFCAB13 ENTREP1 FADS2 FAM117A FAM171B FAM234B FAN1 FHOD3 FMO5 FNBP1L FOXO6
FRG2HP GALT GJB4 GPR146 GPRASP1 GPRASP2 GPT GSTA3 GSTM2 HAUS7 ID4 IGIP IL34 JADE1 KBTBD7 KIAA1549L KLHDC1 KRT15 KRT77 LFNG LONRF2 LRIG1 LRRN1 LTBP4 MACROD2
MAML2 MAPT MATN2 MCF2L MEGF6 MLH3 MOSPD2 MST1L MTR MTURN MYEOV MYH14 MYO15B NAALADL2 NBPF1 NFIA NFIX NOP53 NR3C2 NRBP2 NTNG1 OTUD1 PAIP2B PAN2 PCDHA12
PCDHB8 PCDHGA5 PCDHGA6 PCDHGA7 PCMTD1 PDZD4 PHF3 PHYHD1 PIEZO2 PIK3C2G PKD1 PKD1P1 PKDREJ PLAG1 PLCH2 PLEKHH1 PNMA8B PNPLA7 PNRC1 POSTN PPARA PRKN PRLR PTGDR2 PURA
RGMB RORC RP11-255H23.2 RP11-701H24.9 RPS6KA6 RTN4RL1 SCARB1 SCN8A SIRPAP1 SIRT5 SLAIN1 SLC25A27 SLC2A11 SLC47A1 SLITRK6 SMARCA2 SMURF2 SNRPN SORL1 SOX5 SPATA6 SPRY2 SSBP2 SSPN SUSD2
SVIP SYDE2 SYT17 TCEA3 TGFBI TLE2 TMEM116 TMEM132C TMEM8B TNNT3 TPPP TRAPPC6A TRPC1 TRPV6 TTBK2 TTC21B TTC38 TTC3P1 TUB TXNDC16 UGT3A2 USP54 WBP2NL WDR35 WDR72
WFDC3 WNK2 WNT3A XPC ZBTB20 ZBTB44 ZDHHC11 ZDHHC11B ZFP14 ZFP2 ZFP28 ZKSCAN1 ZKSCAN3 ZMAT1 ZNF135 ZNF14 ZNF189 ZNF204P ZNF227 ZNF248 ZNF254 ZNF320 ZNF334 ZNF415 ZNF417
ZNF420 ZNF483 ZNF493 ZNF510 ZNF525 ZNF528 ZNF540 ZNF546 ZNF573 ZNF577 ZNF585B ZNF595 ZNF605 ZNF606 ZNF608 ZNF615 ZNF626 ZNF677 ZNF704 ZNF816 ZNF84 ZNF875 ZNF91 ZSCAN18 ZXDA

Gene list: High-Throughput Transcriptome Clinical Psoriasis GSE142582 2
Study: GSE142582
